Organism: Homo sapiens
Source: Enrichr library LINCS L1000 Chem Pert
Set type: genes differentially expressed after treatment with a drug or compound
Resource: https://clue.io/

Up-regulated or higher (62):
- ACTN2 (actinin alpha 2)
- ADAMTS5 (ADAM metallopeptidase with thrombospondin type 1 motif 5)
- ADH5 (alcohol dehydrogenase 5 (class III), chi polypeptide)
- AKR1C2 (aldo-keto reductase family 1 member C2)
- APOE (apolipoprotein E)
- ASRGL1 (asparaginase and isoaspartyl peptidase 1)
- C2CD5 (C2 calcium dependent domain containing 5)
- C5 (complement C5)
- CACYBP (calcyclin binding protein)
- CASKIN2 (CASK interacting protein 2)
- CASP6 (caspase 6)
- CCDC144A (coiled-coil domain containing 144A)
- CCL25 (C-C motif chemokine ligand 25)
- CD81 (CD81 molecule)
- CDH3 (cadherin 3)
- CDHR1 (cadherin related family member 1)
- CORO2B (coronin 2B)
- CORT (cortistatin)
- COTL1 (coactosin like F-actin binding protein 1)
- CPS1 (carbamoyl-phosphate synthase 1)
- DCAF10 (DDB1 and CUL4 associated factor 10)
- DNMT3L (DNA methyltransferase 3 like)
- DRD2 (dopamine receptor D2)
- ENTREP3 (endosomal transmembrane epsin interactor 3)
- EP300 (EP300 lysine acetyltransferase)
- EPN2 (epsin 2)
- ERC2 (ELKS/RAB6-interacting/CAST family member 2)
- ERG28 (ergosterol biosynthesis 28 homolog)
- ERLIN1 (ER lipid raft associated 1)
- FZD7 (frizzled class receptor 7)
- GAR1 (GAR1 ribonucleoprotein)
- GDI2 (GDP dissociation inhibitor 2)
- GRIK1 (glutamate ionotropic receptor kainate type subunit 1)
- HSD17B11 (hydroxysteroid 17-beta dehydrogenase 11)
- IQCH (IQ motif containing H)
- JUN (Jun proto-oncogene, AP-1 transcription factor subunit)
- MAIP1 (matrix AAA peptidase interacting protein 1)
- MNAT1 (MNAT1 component of CDK activating kinase)
- OXA1L (OXA1L mitochondrial inner membrane insertase)
- PLS1 (plastin 1)
- PLXDC1 (plexin domain containing 1)
- PLXNA1 (plexin A1)
- POLD4 (DNA polymerase delta 4, accessory subunit)
- PPIB (peptidylprolyl isomerase B)
- PRKAG2 (protein kinase AMP-activated non-catalytic subunit gamma 2)
- RADX (RPA1 related single stranded DNA binding protein, X-linked)
- RBM15B (RNA binding motif protein 15B)
- RFX1 (regulatory factor X1)
- RRN3 (RNA polymerase I transcription factor RRN3)
- RRP1B (ribosomal RNA processing 1B)
- RRP8 (ribosomal RNA processing 8)
- SIKE1 (suppressor of IKBKE 1)
- SLC22A1 (solute carrier family 22 member 1)
- SLC29A1 (solute carrier family 29 member 1 (Augustine blood group))
- SLC30A10 (solute carrier family 30 member 10)
- SLC3A2 (solute carrier family 3 member 2)
- SNCA (synuclein alpha)
- SSTR3 (somatostatin receptor 3)
- TPM1 (tropomyosin 1)
- TRIM13 (tripartite motif containing 13)
- VWA7 (von Willebrand factor A domain containing 7)
- XPNPEP2 (X-prolyl aminopeptidase 2)

Down-regulated or lower (16):
ADCK2, ANKRA2, BBS4, BSPRY, BZW1, CTSE, EML3, FKBP14, KCNK7, LHCGR, LPGAT1, NR0B1, NR3C1, PPP1R17, PTPN21, SNHG20

Set: CPC016 HT29 6H-brefeldin a-10.0
